Organism: Homo sapiens
Source: Enrichr library LINCS L1000 Chem Pert Consensus Sigs
Set type: genes differentially expressed after treatment with a drug or compound
Resource: https://maayanlab.cloud/sigcom-lincs/#/Download

Up-regulated or higher (243):
ABCA1, ACKR3, ACSL1, ACTA1, ACTC1, ACTG2, AFF1, AGR2, AGT, ALAS2, ALCAM, ALDH1A1, ALOX5, ALOX5AP, ANXA3, ANXA6, APOD, AQP1, ARL4C, ASCL1, ASNS, AZGP1, BACH2, BAG1, BAG3,
BASP1, BLVRB, BMP7, CA2, CAAP1, CAPG, CASP10, CAV1, CCL2, CCL4, CCL5, CEACAM5, CELSR1, CFD, CHI3L1, CHST15, CKM, CLIC3, COBL, COL5A1, COL9A2, COL9A3, CORO1A, CRELD2, CRYBG1,
CUX1, CX3CR1, CYP1A1, CYP1B1, DDAH2, DEPP1, DES, DLD, DLG5, DLK1, DST, ELP1, EZR, FBLN2, FBP1, FCGR3B, FERMT2, FLNB, FLNC, FNDC3B, FST, FSTL1, FXYD3, FZD2, G6PD,
GALNT7, GBP1, GCLM, GREB1, GSPT1, HCLS1, HGD, HILPDA, HLA-DQA1, HP, HSD17B7, HSPA6, HSPA8, HSPB8, IDH2, IFI27, IFI44L, IFIT1, IFITM1, IFITM2, IGFBP4, IGSF1, ISG15, ISG20, ISOC1,
KCNMB1, KIF20A, KLHL41, KRT15, LAMA4, LAMB1, LAPTM5, LASP1, LAT2, LCP1, LGALS1, LMO3, LRP4, LTA, LTF, MAN2A1, MB, MBOAT7, MFAP2, MICB, MMP12, MNDA, MTCL1, MUC1, MUC5B,
MX1, MX2, MYL1, MYL2, MYL4, MYOF, NAMPT, NCF2, NEBL, NEDD9, NEFH, NFATC3, NID1, NNAT, NR3C1, NREP, NUDT9, OLFML2B, ORM1, P3H2, PARP4, PAWR, PAX8, PBX3, PBXIP1,
PDLIM5, PERP, PGAM1, PGD, PGGHG, PKIA, PLA2G2A, PLEK2, PLOD2, PLOD3, PLP2, PLSCR1, PRAME, PRC1, PRUNE2, PSAT1, PSMD5, PSME4, PUF60, PXDN, RAPGEF2, RBM38, RET, RGCC, RHOBTB3,
RND1, RTN2, RUFY2, SALL1, SCD, SCGB1D2, SCGB2A2, SCRN1, SCUBE2, SELENBP1, SERPINH1, SIK1, SIX2, SLC15A2, SLC22A4, SLC2A1, SLC2A5, SLC38A1, SLC4A1, SLN, SMPX, SNX11, SNX7, SOX11, SPATS2L,
SRGN, STAT6, STATH, STEAP3, SYNGR3, TACSTD2, TARP, TBC1D31, TCIM, TENM3, TFF1, TFF3, TGFBI, TGM2, TJP2, TLE4, TMEM131, TMPRSS2, TMSB15A, TNC, TNNC2, TNNI1, TNNT1, TPBG, TPD52L1,
TPM4, TRIP6, TSPAN12, TSPAN5, TTC39A, TTN, TUBB2A, TUFT1, TYROBP, UBAP2, UBR4, UCP2, UFC1, USP18, VAMP7, VAMP8, YME1L1, ZHX2

Down-regulated or lower (246):
PLS3, ARHGDIA, LGALS3BP, MXRA7, TOB1, RBKS, OLFM4, HOMER2, ELOC, DCT, LPAR6, DEGS1, ZBTB18, LY75, PCOLCE2, PTGIS, TM9SF2, IFFO1, HOXC6, MPZL1, SLC6A15, ERCC1, ADAMTS1, TMEM38B, FZD6,
NRN1, SERINC3, EGR1, CCL20, PDLIM2, TOMM34, PELI2, CDKN3, FYB1, UROS, PI3, FBXO28, COMP, PSMG1, DUSP3, MSL2, ITGBL1, OXLD1, PCDH17, USP22, ZNF586, JAG1, UBQLN2, ZSCAN18, GPRC5B,
ZNF430, C7, OLFM1, IL6R, CDC42BPA, NCK1, STUB1, PECR, IARS2, APOLD1, HNRNPL, KRAS, ACSL5, SPINK1, MICAL2, MAFF, EPS8, SPRY2, PRNP, TRIB2, ZNF551, CNIH4, EDNRB, HDAC9, PIEZO2,
MGAT4B, SORBS3, ZNF329, ADRA2A, HEY1, P2RX5, TRAPPC6A, PRPS2, ZBED8, PRELP, JAM3, NFKBIB, TIMP2, EVI2A, ASAP2, MMP9, HOXC10, CCDC47, TMEM70, FASTKD5, ALDH1A3, PMEL, ZNF419, TBC1D16, PHYH,
MNAT1, LDLRAD4, ZDHHC6, POLG2, ASAH1, PTX3, POLR2K, CTSC, ASPN, KRT14, RAP2A, SNAI2, SERINC5, BACE2, ZNF264, CHEK2, NDN, ATIC, EPHX1, IMPA1, CYCS, CLEC7A, SMURF2, ATF1, AEBP1,
KRT5, CAMLG, GPX7, CLEC2B, TSPAN7, PTGS2, NRIP1, RFNG, ATOX1, OSBPL1A, BTG3, LMO2, TYR, ETV5, HDGFL3, DFFA, CTSA, RAB38, MAFB, NUP93, PRKACB, PRDX4, NOTCH3, GJB1, TIMM9,
SKP1, SGCE, THBS2, COL6A1, EMP1, SLIRP, LMBRD1, GULP1, GPM6B, LGALS4, LAMB3, CYTL1, TP53, RPS27L, CXADR, HSD17B2, MXI1, RNF144A, SLC26A2, GALNT2, TXLNA, PRRX1, GAS7, ZIC1, PLAT,
LGALS3, CHRNA9, SFRP1, SPRY4, CKLF, ATMIN, SCML1, MBP, ARL6IP1, SLC16A1, CCL19, CCN3, TSPAN8, GNAS, EIF5A, ATP1B3, BCHE, NUAK1, GAS6, NVL, HACD2, KYNU, CCNG1, MGP, TRPV2,
G3BP1, VAMP2, TEX30, CDC20, CPM, ERG, MFAP5, WT1, GOLT1B, TMEM204, C1QBP, SMS, EPHA3, KLK7, NDFIP1, CRK, ZNF148, SLC7A8, BMP2, BRD2, CCL21, IL1RAP, SELENOW, CORO2B, CXCL14,
PDE1A, CLIC5, ADD3, CCNB2, PLGRKT, LXN, CDR2L, SGK1, NUTF2, ASPH, PTGER2, ZBTB10, KIF5C, CTSV, GGCT, KLF9, XYLT1, QPCT, MT1X, NDUFB1, LIMS1

Gene list: Cefalotin
